Set: levodopa-4394
Species: Homo sapiens
Database: Harmonizome dataset CMAP Signatures of Differentially Expressed Genes for Small Molecules
Set type: small molecule perturbation
Association: gene-small molecule associations by differential expression of gene following small molecule perturbation
Measurement: gene expression by microarray

Increased expression (98):
- ACE2 (angiotensin converting enzyme 2)
- ADAM28 (ADAM metallopeptidase domain 28)
- ADAM5 (ADAM metallopeptidase domain 5 (pseudogene))
- BAIAP3 (BAI1 associated protein 3)
- BCO1 (beta-carotene oxygenase 1)
- BDKRB1 (bradykinin receptor B1)
- BGN (biglycan)
- BLTP1 (bridge-like lipid transfer protein family member 1)
- BTN3A1 (butyrophilin subfamily 3 member A1)
- CD6 (CD6 molecule)
- CD82 (CD82 molecule)
- CD86 (CD86 molecule)
- CDK13 (cyclin dependent kinase 13)
- CDKN1C (cyclin dependent kinase inhibitor 1C)
- CEP135 (centrosomal protein 135)
- CRYBA2 (crystallin beta A2)
- CTIF (cap binding complex dependent translation initiation factor)
- CTNS (cystinosin, lysosomal cystine transporter)
- CYP2A6 (cytochrome P450 family 2 subfamily A member 6)
- CYP2D6 (cytochrome P450 family 2 subfamily D member 6 (gene/pseudogene))
- DNAJC4 (DnaJ heat shock protein family (Hsp40) member C4)
- DYRK1A (dual specificity tyrosine phosphorylation regulated kinase 1A)
- EFR3B (EFR3 homolog B)
- EHD2 (EH domain containing 2)
- EIF4G2 (eukaryotic translation initiation factor 4 gamma 2)
- EPX (eosinophil peroxidase)
- FCN2 (ficolin 2)
- FGF16 (fibroblast growth factor 16)
- FRMD1 (FERM domain containing 1)
- FUT7 (fucosyltransferase 7)
- GAS2L1 (growth arrest specific 2 like 1)
- GM2A (ganglioside GM2 activator)
- GNA15 (G protein subunit alpha 15)
- GPR35 (G protein-coupled receptor 35)
- GPR85 (G protein-coupled receptor 85)
- HCN4 (hyperpolarization activated cyclic nucleotide gated potassium channel 4)
- HDLBP (high density lipoprotein binding protein)
- HOXB5 (homeobox B5)
- HPCAL4 (hippocalcin like 4)
- IGSF6 (immunoglobulin superfamily member 6)
- IL1RAP (interleukin 1 receptor accessory protein)
- IL36G (interleukin 36 gamma)
- ITGA7 (integrin subunit alpha 7)
- KANSL3 (KAT8 regulatory NSL complex subunit 3)
- KCNA6 (potassium voltage-gated channel subfamily A member 6)
- KCNJ8 (potassium inwardly rectifying channel subfamily J member 8)
- KIF24 (kinesin family member 24)
- KIF25-AS1 (KIF25 antisense RNA 1)
- KRT33A (keratin 33A)
- KRT85 (keratin 85)
- KRTAP1-1 (keratin associated protein 1-1)
- LAMC2 (laminin subunit gamma 2)
- LAT2 (linker for activation of T cells family member 2)
- LATS1 (large tumor suppressor kinase 1)
- LBX1 (ladybird homeobox 1)
- LOC51145
- LY86 (lymphocyte antigen 86)
- MAP4K2 (mitogen-activated protein kinase kinase kinase kinase 2)
- MED25 (mediator complex subunit 25)
- MTSS1 (MTSS I-BAR domain containing 1)
- MYLK (myosin light chain kinase)
- NFATC4 (nuclear factor of activated T cells 4)
- NPR1 (natriuretic peptide receptor 1)
- NR2E3 (nuclear receptor subfamily 2 group E member 3)
- NTRK2 (neurotrophic receptor tyrosine kinase 2)
- OLFM1 (olfactomedin 1)
- PDIA2 (protein disulfide isomerase family A member 2)
- PKLR (pyruvate kinase L/R)
- PNPLA3 (patatin like domain 3, 1-acylglycerol-3-phosphate O-acyltransferase)
- POLDIP3 (DNA polymerase delta interacting protein 3)
- PRDM1 (PR/SET domain 1)
- PRL (prolactin)
- PTCRA (pre T cell antigen receptor alpha)
- RHBG (Rh family B glycoprotein)
- SAG (S-antigen visual arrestin)
- SCLY (selenocysteine lyase)
- SEMA6D (semaphorin 6D)
- SLC22A7 (solute carrier family 22 member 7)
- SLC48A1 (solute carrier family 48 member 1)
- SLC5A2 (solute carrier family 5 member 2)
- SLC6A6 (solute carrier family 6 member 6)
- SLC7A8 (solute carrier family 7 member 8)
- SPEG (striated muscle enriched protein kinase)
- SPPL2B (signal peptide peptidase like 2B)
- SRSF7 (serine and arginine rich splicing factor 7)
- SSX3 (SSX family member 3)
- ST3GAL6 (ST3 beta-galactoside alpha-2,3-sialyltransferase 6)
- STARD8 (StAR related lipid transfer domain containing 8)
- TRMT44 (tRNA methyltransferase 44 homolog)
- TSPOAP1 (TSPO associated protein 1)
- TUBA3C (tubulin alpha 3c)
- TXNRD2 (thioredoxin reductase 2)
- UNC13A (unc-13 homolog A)
- WNT5A (Wnt family member 5A)
- WNT6 (Wnt family member 6)
- WNT8B (Wnt family member 8B)
- WSCD1 (WSC domain sialate O sulfotransferase 1)
- ZFP2 (ZFP2 zinc finger protein)

Decreased expression (99):
- FGF13 (fibroblast growth factor 13)
- BICDL1 (BICD family like cargo adaptor 1)
- ZNF668 (zinc finger protein 668)
- PMCHL1 (pro-melanin concentrating hormone like 1 (pseudogene))
- ZNF862 (zinc finger protein 862)
- CORT (cortistatin)
- LRRC20 (leucine rich repeat containing 20)
- IFI6 (interferon alpha inducible protein 6)
- SERPINE2 (serpin family E member 2)
- TAP1 (transporter 1, ATP binding cassette subfamily B member)
- TMEM120B (transmembrane protein 120B)
- ARPIN (actin related protein 2/3 complex inhibitor)
- CAMK1 (calcium/calmodulin dependent protein kinase I)
- GPR3 (G protein-coupled receptor 3)
- IFI27 (interferon alpha inducible protein 27)
- SPRR2B (small proline rich protein 2B)
- TET3 (tet methylcytosine dioxygenase 3)
- TNFSF9 (TNF superfamily member 9)
- PLPP2 (phospholipid phosphatase 2)
- TESC (tescalcin)
- PLEKHO1 (pleckstrin homology domain containing O1)
- KCNS1 (potassium voltage-gated channel modifier subfamily S member 1)
- PARP12 (poly(ADP-ribose) polymerase family member 12)
- SCYL2 (SCY1 like pseudokinase 2)
- ZNF428 (zinc finger protein 428)
- ZNF551 (zinc finger protein 551)
- COPZ2 (coat protein complex I subunit zeta 2)
- SPINK4 (serine peptidase inhibitor Kazal type 4)
- B3GNT4 (UDP-GlcNAc:betaGal beta-1,3-N-acetylglucosaminyltransferase 4)
- HDAC7 (histone deacetylase 7)
- PLEKHA6 (pleckstrin homology domain containing A6)
- BAHCC1 (BAH domain and coiled-coil containing 1)
- KCNN2 (potassium calcium-activated channel subfamily N member 2)
- TAF15 (TATA-box binding protein associated factor 15)
- CSF1R (colony stimulating factor 1 receptor)
- H1-3 (H1.3 linker histone, cluster member)
- AMT (aminomethyltransferase)
- RAB30 (RAB30, member RAS oncogene family)
- CYP4F11 (cytochrome P450 family 4 subfamily F member 11)
- CLCN5 (Cl-/H+ antiporter 5)
- GNG7 (G protein subunit gamma 7)
- DDX51 (DEAD-box helicase 51)
- SEC14L2 (SEC14 like lipid binding 2)
- HERC4 (HECT and RLD domain containing E3 ubiquitin protein ligase 4)
- NPY4R (neuropeptide Y receptor Y4)
- IL15RA (interleukin 15 receptor subunit alpha)
- ZNF480 (zinc finger protein 480)
- CCDC85C (coiled-coil domain containing 85C)
- SYNC (syncoilin, intermediate filament protein)
- ZNF37BP (zinc finger protein 37B, pseudogene)
- AHNAK2 (AHNAK nucleoprotein 2)
- IRF9 (interferon regulatory factor 9)
- NEUROD1 (neuronal differentiation 1)
- OASL (2'-5'-oligoadenylate synthetase like)
- PORCN (porcupine O-acyltransferase)
- HP1BP3 (heterochromatin protein 1 binding protein 3)
- SLC27A6 (solute carrier family 27 member 6)
- FBXL7 (F-box and leucine rich repeat protein 7)
- GNA14 (G protein subunit alpha 14)
- PRR14L (proline rich 14 like)
- WDR33 (WD repeat domain 33)
- VLDLR (very low density lipoprotein receptor)
- MRPL41 (mitochondrial ribosomal protein L41)
- AFAP1 (actin filament associated protein 1)
- ZNF76 (zinc finger protein 76)
- TPSG1 (tryptase gamma 1)
- INO80D (INO80 complex subunit D)
- CPNE7 (copine 7)
- PRAMEF11 (PRAME family member 11)
- MAP3K1 (mitogen-activated protein kinase kinase kinase 1)
- C1orf21 (chromosome 1 open reading frame 21)
- GADD45G (growth arrest and DNA damage inducible gamma)
- OAS3 (2'-5'-oligoadenylate synthetase 3)
- HLA-DMA (major histocompatibility complex, class II, DM alpha)
- CDKN2D (cyclin dependent kinase inhibitor 2D)
- GNB1L (G protein subunit beta 1 like)
- STRA6 (signaling receptor and transporter of retinol STRA6)
- SDC3 (syndecan 3)
- SLC12A5 (solute carrier family 12 member 5)
- ABHD17B (abhydrolase domain containing 17B, depalmitoylase)
- IFIT1 (interferon induced protein with tetratricopeptide repeats 1)
- RIGI (RNA sensor RIG-I)
- CD3D (CD3 delta subunit of T-cell receptor complex)
- RNF122 (ring finger protein 122)
- CCNL2 (cyclin L2)
- MTNAP1 (mitochondrial nucleoid associated protein 1)
- RNF39 (ring finger protein 39)
- FFAR2 (free fatty acid receptor 2)
- CBX2 (chromobox 2)
- JMJD4 (jumonji domain containing 4)
- ZNF532 (zinc finger protein 532)
- ATG16L1 (autophagy related 16 like 1)
- ZNF280D (zinc finger protein 280D)
- SERPINF1 (serpin family F member 1)
- APLP1 (amyloid beta precursor like protein 1)
- B9D2 (B9 domain containing 2)
- CCP110 (centriolar coiled-coil protein 110)
- ACTG2 (actin gamma 2, smooth muscle)
- ITGA3 (integrin subunit alpha 3)
